Gene set: Markers Of Substantia Nigra, Pars Compacta In Mesencephalon PMID22996553
Species: Homo sapiens
Database: Enrichr library HDSigDB Human 2021
Study: PMID:22996553
Set type: gene signatures collected for Huntington's disease research
Resource: https://www.hdinhd.org/

Genes (163):
ADM, AGTR1, AJAP1, ALDH1A1, ANK1, ANKRD29, APBA1, ASB5, ATP2A3, ATP6V1B2, B3GALT1, BEND4, BNC2, BSN, CAB39L, CADPS, CADPS2, CBLN1, CCDC85A, CCKAR, CDK14, CERS6, CHRFAM7A, CHRM5, CHRNA6,
CHRNA7, CHRNB3, CLDN1, CLSTN2, CMAS, CNIH3, CNTN4, CNTN6, COL12A1, COMTD1, CORO2A, CPLX2, CRYGD, CYP2S1, DAPL1, DCC, DDC, DGKH, DLK1, DOK6, DRD2, EBF3, ELAVL2, EN1, ENO3,
ENPP1, FEZF1, FGF13, FOXA1, FOXA2, GABRA4, GALNTL6, GBE1, GDPD5, GFRA1, GPR152, GPR161, GPR26, GSG1L, HPGD, HTR1F, IRAG2, KANK4, KCND3, KCNG3, KCNJ6, KIF26B, KLHL1, KLHL13, LINC00261,
LMO3, LMOD3, LMX1B, LRRC3B, LRRC55, MAN1C1, MATN3, MCC, MTCL1, NCAPG, NIPSNAP3A, NIPSNAP3B, NPNT, NR4A2, NRXN3, NTN1, NTSR1, OC90, OLFM3, OSBPL10, OSBPL3, OXTR, PAPPA, PBX1, PCDH8,
PEG10, PGM2L1, PGR, PID1, PIP5K1B, PKIB, POU3F2, PRKAR2B, PRKCD, PROK2, PYGL, RAB3C, RASL11B, RCAN2, RDH12, RERG, RESP18, RET, RGS16, RGS4, RGS6, RIMS1, RNF144B, ROBO2, RSPO2,
RSPO4, SATB1, SCUBE1, SDC1, SDC2, SEMA6D, SIAH3, SLC10A4, SLC18A2, SLC2A13, SLC35D3, SLC6A3, SLC8A1, SLITRK4, SMPD3, SMPX, SNCA, SPCS3, SSTR1, ST3GAL1, ST8SIA6, STYK1, SV2C, SYT1, SYT17,
TMEM132B, TMEM255A, TPBG, TRPC6, TUB, TUBB2A, UNC13C, VAT1, VAV2, VAV3, VGLL3, ZAR1, ZNF503
